Organism: Homo sapiens
Source: Enrichr library HDSigDB Human 2021
Set type: gene signatures collected for Huntington's disease research
Resource: https://www.hdinhd.org/

Genes (198):
ABCD1, ADGRA1, ADRA2A, ADRA2C, AGBL4, AKAP14, ALK, AMIGO2, ANKRD34C, APOC1, ARVCF, ATP1A1, ATP7A, BIRC3, C1QL4, C1S, C2CD4C, CACNA1B, CACNA2D2, CACNB3, CACNG3, CAMK1G, CAMK2A, CAMKV, CARTPT,
CCNA1, CD274, CDH18, CELF4, CELF5, CENPE, CHGB, CHODL, CHP2, CHRFAM7A, CHRNA3, CHRNA7, CITED1, CMAHP, CNTN6, COL22A1, CRH, CYB561, DACH2, DAPK1, DBH, DCBLD2, DDC, DGKB, DHRS2,
DLG3, DLK1, DOK4, DPYSL3, DUSP13B, ELAVL4, ENC1, ESPNL, FADS3, FAM81A, FGF13, FKBP1B, FST, FXYD6, FXYD6P3, GABRA3, GABRE, GABRQ, GARNL3, GCNT2, GDA, GDPD2, GLRA2, GNG3, GPC3,
GPR139, GPR68, GPX3, GPX5, GRPR, HCRTR1, HMGCS1, HPCAL1, INSM2, ITGA4, ITIH1, KCNG3, KCNIP4, KCNS2, KIAA1549L, KLHDC8B, L1TD1, LDHA, LDHC, LGR5, LNX1, LPCAT2, LRFN2, LRFN5, LZTS1,
MAGEL2, MAMLD1, MAOA, MARCHF3, MBLAC2, MCTP1, MET, MREG, MYO16, MYO7A, NANOS1, NCALD, NEB, NECAB2, NFE2, NIT2, NPY, NR4A3, NT5DC2, NUDT10, NUDT11, NUDT4, NWD2, NXPH4, P2RY1,
PAK3, PCDH19, PCDH8, PCSK1, PDE2A, PDZRN4, PEG10, PGAM2, PHOX2B, PMFBP1, PODNL1, PRAG1, PTPRO, PTPRR, QPCT, RAB15, RAMP3, RCAN3, REEP1, RFK, RGS9, RIMBP2, RND3, RNF150, RSPO4,
SALL3, SAMD5, SCN2A, SCN3A, SCN9A, SEMA5B, SERPINA5, SERTM1, SEZ6, SGSM1, SKAP1, SKAP2, SLC16A3, SLC18A2, SLC25A1, SLC31A1, SLC35G2, SLC5A12, SLC6A2, SLC7A4, SMPD3, SNCA, SORCS1, SSTR2, STAMBPL1,
STX1A, SULF1, SYNGR3, SYT1, SYT17, SYT4, TACR3, TAL2, TEX15, TEX26, TFAP2B, THRSP, TINCR, TMEM108, TMEM150C, TMEM17, TMEM255A, TMEM65, TMIE, TP53I11, TWF2, VAT1, WNT4

Set: Markers Of Locus Ceruleus In Pontine Tegmentum PMID22996553
Study: PMID:22996553
